# CPC019 HA1E 6H-BRD-K50234570-10.0

Organism: Homo sapiens
Source: Enrichr library LINCS L1000 Chem Pert
Set type: genes differentially expressed after treatment with a drug or compound
Resource: https://clue.io/

Up-regulated or higher (97):
TFDP1, EZH1, WDR26, GRID2, CLOCK, HSD17B11, ARL6IP1, UBE2C, MVB12B, NTRK2, EDA, NREP, ASPN, KXD1, HFE, COQ8A, CYP2W1, RAB11FIP2, CENPC, APOBEC3G, SIKE1, RBM15B, AMZ2, CA6, ADH5,
SLC19A4P, BBLN, EP300, ADSS2, KLHL26, SLC22A1, WASHC3, DNAI2, DICER1, NPY, APOE, ANKRD12, LIMCH1, HERC6, CORO1A, MELK, NR0B2, HSP90B1, KCNMA1, C2CD5, BSPRY, ZNF329, PRDM13, ANKMY1, DTL,
SMC1A, PHGDH, HSPH1, RFC2, DVL1, CIB2, ERLIN1, GAPDH, FBXL6, CCNH, CASKIN2, MMP1, NPEPL1, CASP8, CFH, CCL25, SPACA9, PTK2B, NR0B1, EML3, PLXNA1, IGFBP1, IFNA14, IL6ST, NPM1,
SSTR3, RFX1, LIN7A, ALDOB, FNBP1, RFPL2, ZNF586, LILRB3, RIMS2, C5, CDHR1, AKAP8L, CTF1, DYRK1B, JAK1, PKP3, IGHM, AKAP9, FERRY3, FBXO9, GPC1, PTPRC

Down-regulated or lower (78):
ABCE1 ACAA2 ADA ADAMTS8 AICDA AKR1C1 AMDHD2 AP2B1 APLNR ARHGAP25 ARID5B ARRB2 ATP2B2 ATXN10 BAIAP3 BLMH BLVRA CA14 CACNG4 CACNG5 CADM4 CAPN6 CARMIL1 CCL18 CDC5L
CDKN2D CERS4 CHD7 COL2A1 COPZ1 CPNE6 CRX DAG1 DHX38 DKK3 DYRK1B ELK1 FBLN2 FUBP1 GAB2 GABBR1 GATA2 GGA1 GNAI3 GNB1L GNL3L GNRHR GOLPH3 GTF2E2 H4C4
HEMK1 HLA-DRA HNRNPL IFNGR1 IFT81 IVD KIF17 KLHL22 KLHL23 LRPAP1 NPR2 NUP133 NUP188 PARM1 PSMD9 PTPN1 RMC1 SLC27A3 SLC75A1 SPAG7 TANC2 TOR1AIP1 TSKU TUBB6 TWF2
VGLL4 VIPAS39 ZNF79
